AD-10-ZS64_1uM
Homo sapiens, Harmonizome dataset NIBR DRUG-seq U2OS MoA Box Gene Expression Profiles

Dose=1uM, Ivabradine (Novartis, 132999)

Link: https://pubchem.ncbi.nlm.nih.gov/compound/132999
Set type: drug perturbation
Association: gene-drug perturbation associations by differential expression of gene following drug perturbation
Measurement: gene expression by RNA-seq

Increased expression (1):
PPP4C

Decreased expression (1):
- MAGED1 (MAGE family member D1)
